Organism: Homo sapiens
Source: Enrichr library HDSigDB Human 2021
Set type: gene signatures collected for Huntington's disease research
Resource: https://www.hdinhd.org/

Genes (12):
CITED1, C1QL3, DISP3, ANXA11, PTER, ACVR1C, CD7, INHBA, NNAT, LIPG, SORCS3, PENK

Set: Markers Present In L6a Car12 Glutamatergic Neurons PMID26727548
Study: PMID:26727548
